Organism: Homo sapiens
Source: CM4AI KOLF21J CRISPRi Gene Perturbation Atlas, Harmonizome

Up-regulated genes (241):
AADACL4, ABCA12, ACTR3C, ACY3, ADAMTSL2, ADAMTSL3, ADORA3, AGAP1, AIPL1, AKR7L, ALCAM, ANGPTL7, ANO3, APBB2, APOL6, ARPIN, ARX, ASAH2, ATOH7, AZGP1, BLK, BMPR1B, C11orf91, C1GALT1C1L, C1orf146,
C5orf46, C7orf33, C9orf43, CBLIF, CCDC17, CCNP, CCR6, CCT8, CD164L2, CD6, CD84, CEBPA, CEP83, CFAP184, CFAP47, CHD8, CITED2, CLEC2A, CLIC5, COL17A1, COL1A1, COX6A2, CPA2, CPEB3, CPNE4,
CRLS1, CTAGE9, CTXN2, CYP17A1, DEFB131B, DNAAF6, DNAAF8, DNAJC28, DRC7, ENDOU, ENTPD8, ERICH5, ERP29, FAM180A, FAM209A, FBXO39, FDXR, FGD2, GABRR1, GABRR3, GLIPR1L2, GMFG, GNA15, GNG8, GPAT2,
GPD1, GPR132, GRK5, H3C14, HAUS3, HEPACAM, HIC2, HSPB7, HTR4, HUS1B, HYAL3, IFFO1, IFI6, IHO1, IL10RA, IL37, IL40, IL5RA, IYD, JTB, KCNA5, KCNG1, KIAA1210, KLF2, KRT222,
LCNL1, LMNTD1, LOXL4, LRRC4C, LRRC56, LRRC63, LY6L, LYNX1, MCM8, MEIG1, MEIS1, MEIS2, MMP12, MMP13, MPP4, MR1, MS4A5, MSGN1, MTCP1, MUC13, MYPN, NACA2, NECTIN1, NEUROG3, NLRP6,
NPBWR1, NPPA, NR0B1, NR2F6, NUDT4, NXNL1, OCM, OLAH, OR10AG1, OR14A2, OR2B6, OR52A5, OR7C1, OSBPL5, PCDH8, PCDHAC2, PCIF1, PDF, PHOX2A, PIH1D2, PIR, PIWIL1, PLA2G12B, PLAAT3, PLEKHA1,
PLIN4, PLXNA3, PRKAA1, PROC, PROM2, PROX2, PRR22, PRR36, PRRX1, PRUNE1, PSKH2, PSORS1C1, PTGIR, PTK6, PTMS, PTP4A1, PTPRE, RAB18, RAB40C, RAB7B, RASSF9, RBP4, RGSL1, RHOD, RNF151,
RNPS1, RPL7L1, S1PR5, SAMD9, SDHC, SERPINF2, SH3BP2, SH3GL2, SHBG, SHMT1, SLC27A5, SLC2A5, SLC35G5, SLC38A6, SLC44A4, SLC6A12, SLC6A13, SLC6A2, SLC6A20, SLITRK1, SMARCA1, SMNDC1, SMTN, SOWAHA, SPATA31H1,
SPHK1, SPINDOC, SPRY3, TAS2R19, TAS2R46, TCAF2, TERB1, TEX19, TEX38, THSD8, TLE6, TMEM151B, TMEM47, TMEM72, TMPRSS15, TMPRSS4, TNFSF4, TNS4, TOPAZ1, TRIM2, TRIM29, TRPM5, TTLL2, UBE2M, UFL1,
UNC13C, USP2, VNN2, VWC2L, WDR53, WNT11, XIRP2, ZBTB42, ZMYND10, ZNF22, ZNF366, ZNF492, ZNF648, ZNF726, ZNF730, ZNF99

Silenced gene: LGR4
